Organism: Homo sapiens
Source: Enrichr library LINCS L1000 Chem Pert
Set type: genes differentially expressed after treatment with a drug or compound
Resource: https://clue.io/

Up-regulated or higher (37):
ADH5, ANXA2P1, APOE, ARHGAP19, ARHGAP22, ASCL1, ATP6V0A2, ATP6V1C1, BIRC2, CAMK2B, CDC45, CDK19, CEP170, CGREF1, CLCN7, COCH, COL19A1, DDX17, DNAJB2, DPT, EFCAB11, EIF1AX, ELOVL6, EPAS1, EPOR,
ERVMER34-1, FOXO3, FXR1, GCAT, GRN, GTF2H3, MNAT1, NKAPD1, TEX41, TSEN2, VCAM1, ZNF589

Down-regulated or lower (36):
INO80B, ST3GAL6, IL12A, CDK10, ELK4, NR2F6, PTPN21, KIF22, DSP, NR0B1, YIPF1, BCAR3, CPNE6, NRP1, EPS8, ECEL1, WDR83OS, AVEN, APEH, SGCB, ARHGAP26, ADRB3, AAGAB, ITPR1, TCF12,
PMP22, PSMG1, SYNRG, ALOX5AP, PMPCA, RARB, PDE4DIP, NPBWR2, PNLIPRP2, ITGB3, DTNA

Gene set: CPC017 NPC 24H-ag 494-10.0
